Gene set: resveratrol-595
Species: Homo sapiens
Database: Harmonizome dataset CMAP Signatures of Differentially Expressed Genes for Small Molecules
Set type: small molecule perturbation
Association: gene-small molecule associations by differential expression of gene following small molecule perturbation
Measurement: gene expression by microarray

Increased expression (99):
- NEBL (nebulette)
- RRAS (RAS related)
- PI4K2A (phosphatidylinositol 4-kinase type 2 alpha)
- CDKN1A (cyclin dependent kinase inhibitor 1A)
- PHLDB1 (pleckstrin homology like domain family B member 1)
- DENND3 (DENN domain containing 3)
- LIG3 (DNA ligase 3)
- SEC24D (SEC24 homolog D, COPII component)
- NPY (neuropeptide Y)
- PLA2G4C (phospholipase A2 group IVC)
- N4BP2L2 (NEDD4 binding protein 2 like 2)
- ZFP36 (ZFP36 zinc finger CCCH-type)
- TSPYL2 (TSPY like 2)
- GPATCH8 (G-patch domain containing 8)
- TBX21 (T-box transcription factor 21)
- H2BC21 (H2B clustered histone 21)
- MYL4 (myosin light chain 4)
- NCKAP1 (NCK associated protein 1)
- SLC1A4 (solute carrier family 1 member 4)
- COG5 (component of oligomeric golgi complex 5)
- STAT3 (signal transducer and activator of transcription 3)
- CCS (copper chaperone for superoxide dismutase)
- ARNT (aryl hydrocarbon receptor nuclear translocator)
- CHAC1 (ChaC glutathione specific gamma-glutamylcyclotransferase 1)
- CER1 (cerberus 1, DAN family BMP antagonist)
- TRIP11 (thyroid hormone receptor interactor 11)
- PPP2R3A (protein phosphatase 2 regulatory subunit B''alpha)
- SLC24A1 (solute carrier family 24 member 1)
- SESN1 (sestrin 1)
- PCYOX1L (prenylcysteine oxidase 1 like)
- SNX19 (sorting nexin 19)
- RPS6KA5 (ribosomal protein S6 kinase A5)
- MED14 (mediator complex subunit 14)
- BRD2 (bromodomain containing 2)
- MYL10 (myosin light chain 10)
- RAPGEFL1 (Rap guanine nucleotide exchange factor like 1)
- MPPE1 (metallophosphoesterase 1)
- VPS39 (VPS39 subunit of HOPS complex)
- DECR2 (2,4-dienoyl-CoA reductase 2)
- VAV2 (vav guanine nucleotide exchange factor 2)
- SLA (Src like adaptor)
- GPR87 (G protein-coupled receptor 87)
- INKA2 (inka box actin regulator 2)
- ELMO2 (engulfment and cell motility 2)
- AQP3 (aquaporin 3 (Gill blood group))
- DDIT3 (DNA damage inducible transcript 3)
- TRIM29 (tripartite motif containing 29)
- THY1 (Thy-1 cell surface antigen)
- GADD45A (growth arrest and DNA damage inducible alpha)
- GALT (galactose-1-phosphate uridylyltransferase)
- ULBP2 (UL16 binding protein 2)
- KRCC1 (lysine rich coiled-coil 1)
- IRF7 (interferon regulatory factor 7)
- FOSL2 (FOS like 2, AP-1 transcription factor subunit)
- DSN1 (DSN1 component of MIS12 kinetochore complex)
- TK2 (thymidine kinase 2)
- ATF3 (activating transcription factor 3)
- FAM162A (family with sequence similarity 162 member A)
- TNFRSF10B (TNF receptor superfamily member 10b)
- RPS6KA4 (ribosomal protein S6 kinase A4)
- BTG2 (BTG anti-proliferation factor 2)
- ANKRA2 (ankyrin repeat family A member 2)
- RNFT1 (ring finger protein, transmembrane 1)
- RUNX1T1 (RUNX1 partner transcriptional co-repressor 1)
- ETV5 (ETS variant transcription factor 5)
- DHRS2 (dehydrogenase/reductase 2)
- HLA-G (major histocompatibility complex, class I, G)
- LZTFL1 (leucine zipper transcription factor like 1)
- PAIP2B (poly(A) binding protein interacting protein 2B)
- FAS (Fas cell surface death receptor)
- DOK5 (docking protein 5)
- ASNS (asparagine synthetase (glutamine-hydrolyzing))
- ADISSP (adipose secreted signaling protein)
- SLC7A11 (solute carrier family 7 member 11)
- BMAL1 (basic helix-loop-helix ARNT like 1)
- GIT2 (GIT ArfGAP 2)
- CCNG2 (cyclin G2)
- SMO (smoothened, frizzled class receptor)
- HTR4 (5-hydroxytryptamine receptor 4)
- SHFL (shiftless antiviral inhibitor of ribosomal frameshifting)
- ATP6V0A1 (ATPase H+ transporting V0 subunit a1)
- AGGF1 (angiogenic factor with G-patch and FHA domains 1)
- PISD (phosphatidylserine decarboxylase)
- DELE1 (DAP3 binding cell death enhancer 1)
- PZP (PZP alpha-2-macroglobulin like)
- MR1 (major histocompatibility complex, class I-related)
- RNF141 (ring finger protein 141)
- PMAIP1 (phorbol-12-myristate-13-acetate-induced protein 1)
- TSHB (thyroid stimulating hormone subunit beta)
- PDK2 (pyruvate dehydrogenase kinase 2)
- DDIT4 (DNA damage inducible transcript 4)
- FOSL1 (FOS like 1, AP-1 transcription factor subunit)
- CPD (carboxypeptidase D)
- MDM2 (MDM2 proto-oncogene)
- NUDT18 (nudix hydrolase 18)
- PDCD4 (programmed cell death 4)
- GLT8D1 (glycosyltransferase 8 domain containing 1)
- CYLD (CYLD lysine 63 deubiquitinase)
- NEAT1 (nuclear paraspeckle assembly transcript 1)

Decreased expression (100):
CHKA H1-5 EPHA4 CRYAA GMIP BAMBI DGCR11 DDX46 SLC5A2 CCNB1 ST3GAL1 CLCN6 TFAP4 SLC4A1 TRAPPC12 TSSC4 NUAK1 KRT85 ARMC7 EXOSC9 METTL4 LRFN4 TRPS1 INCENP SLC6A14
POLE2 CYP1A1 EFNA3 CKS2 NUDT2 RNF43 CEP131 IGF2BP2 PRPF38B GLS2 PRMT7 LMNB2 ARID3A ASPM ACTC1 DNAJB2 LBR C2CD2 CCNB2 CENPE H4C11 SUN2 CDCA8 BUB1B POU5F1B
COX17 CCNF CDC42EP1 HSPA1A SPC25 GATAD2A PRC1 OMG UBE2S PLK1 WDR4 TMEM127 GLMN KIF18B EGLN2 TACC3 DNAJC2 NMU BRINP3 TAF5L H1-4 NDC80 UBE2C CDC20 OFD1
FZD2 MRTO4 ZNF271P ZNF544 HMMR DRP2 RASSF1 MAP1S RRP9 TUT1 XPA DLGAP5 ECE2 NPPA HJURP TEAD1 CDCA3 CPLANE2 NAA50 KIFC1 RPRM SLC9A1 DBF4 LUZP4 PSRC1
